# Mannitol-1000 mg/kg in Saline-Rat-Kidney-5d

Organism: Rattus norvegicus
Source: Enrichr library DrugMatrix
Set type: genes differentially expressed in rat or human cells and tissues after a compound
Resource: https://ntp.niehs.nih.gov/drugmatrix/

Up-regulated or higher (327):
Eif4a1, Cdkn1a, Zfp638, Col4a5, Gal, Psma2, Vps51, Per1, Tsku, UGT1A6, Plac8, Mgst1, Snx5, Ywhae, Ywhah, Ran, LOC494529, Ube2b, Slc7a12, Tceal8, Pacc1, Ren, Gpc4, Tmem39b, Slc22a1,
Mrpl9, Rmdn3, Arl6ip5, Snx2, Atp6v1f, Commd6, Nptn, Auh, Crem, Snw1, RGD1565889, Herpud1, C5h1orf174, Selenow, Glyatl2, Hipk1, Spag9, Col4a1, Vps29, Picalm, Iah1, Dusp7, Fkbp5, Klf9, Ranbp9,
Nlrp6, Septin2, Atp5mc3, Chpt1, Slco1a1, Dcn, Tagln2, Ppp1cb, Acy1, Furin, Rps20, Defb1, Etnk1, Rab5if, Son, S100a16, Decr1, Psme4, Hmgb1, Impact, Ankrd37, Gk, Spp1, Ggh, Rpsa,
Cnn3, Cstb, Suclg1, Pex11a, Slc27a2, Stard7, Cib1, Ltap1, Pcbp1, Uba2, Plau, Atp6v0e2, Selenoh, Lyz2, Igfbp3, Stmn1, Ahcy, Grpel1, Akr1b15, Rarres2, Ucp1, Ugdh, Rab17, Tsc22d1, Spsb1,
Inpp5f, Hacl1, Ndufs6, Gpx3, Tagln, Immt, Hmox1, Ethe1, Eif2s2, Lrp2, Pdcd6, Slc22a12, Hadh, Hnrnpf, Cxcl11, Sec23b, Lmcd1, Brox, Wdr1, Ubl3, Cfap20, Rnf19a, Dmgdh, Plat, Arf4,
Sephs2, Aspa, Ctsl, Trak1, Cltrn, Tnfrsf12a, Dab2ip, Tsc22d3, Lamp2, Dio1, Vegfa, Mapt, Pabir1, Nlgn2, Mrpl32, Ndufs2, Retsat, Zc3h15-ps3, Dhtkd1, Acaa2, Mgp, Cd74, Cdo1, Chchd3, Hprt1,
Smad5, Egf, Acadm, Uqcrh, Retreg1, Eif3a, Ndfip1, Txnip, Hmga2, Itprid2, Dpp7, Pnpla2, Cycs, Mpc1, Snrpb, Sdhd, Perp, Rida, Timm10, Tbca, Atp5f1c, Me1, Stradb, Cltc, Tgoln2,
Dstn, Washc3, Hibadh, Plekhb2, Ifngr1, Gclc, Cdc50a, Sdcbp, Tns1, Ncbp1, Mboat2, Yrdc, Msrb1, Csrp1, Ndufb8, Myh9, Calm2, Hopx, Grhpr, Aadat, Marchf6, Sc5d, Sult1a1, Fam20c, Resf1,
G3bp2, Gnai3, Scoc, Ccn2, Fbp1, Ibsp, Gldc, Idh3a, Fhl1, Tmem11, Irak2, Gpbp1, Dlat, Spp2, Eps8, Cpeb4, Rnf5, Gnpnat1, Rhoc, Ciao2a, Rapgef5, Slc38a2, Wbp2, Ssr2, Cpq,
Tpm4, Mmp11, Rps10, Araf, Srsf11, Nedd4l, Gdi2, Tmt1a, Sult1c2a, Dnaja2, Srsf5, Rfk, Comt, Ivns1abp, Hadhb, Selenop, Dao, Tmem252, Tmed2, Xpo1, Rnf130, Pfdn5, Tprkb, RGD1565157, Rbm39,
Rps17, Rbbp7, Rps11, Rpl10, Eif5, Sypl1, Itgb1, Ifrd1, Maf, Rin2, Slco1a8, Ankrd13c, Acsm2, Dohh, Lypla1, LOC690109, RGD1564906, Sorbs1, Rbp1, Atp5mf, Epb41l5, Tacr1, Fabp4, Cox7b, Plpbp,
Slc4a4, Rpl32, Adi1, Nfe2l2, Hspe1, Selenof, Atp5mc1, Tff3, Snx6, Anxa1, Anp32a, Rhoa, Sephs1, Nt5e, Ammecr1l, Emc3, Psph, Ninj1, Nat8f3, Clta, Dcxr, Trir, Acadl, Ugp2, Tomm20,
LOC120101643, Hspbap1, C18h18orf32, Prdx1, Ipmk, Tbc1d14, Mrpl53, Stt3b, Uqcrc2, Fasn, Atp6v0b, C1qb, Umod, Cox5a, Slc30a9, Psat1, Gatm, Pdcd2, Vmp1, Lrpap1, Zfp354a, Kiaa1191, Abca2, Ndrg1, Wdfy1,
Memo1, Hao2

Down-regulated or lower (273):
Eif3h Fam98a Wfdc2 Ndufb11 Rpl23 Rilpl2 Ostf1 Bsg Wdr83os Atp6ap2 Cux1-ps1 Abhd14b Fth1 Plcg1 Cmbl Rpl6 Upb1 Btbd2 Coprs Slc25a3 Acad8 Dynll1 Mgat3 Sdhb Ubl4a
Tst Puf60 Tle5 Gstt3 Kcna2 Tmem176a Mesd Pbld1 Prdx2 Nipsnap1 Tomm22 Sod1 Mrfap1 Osgin1 Galnt11 Isyna1 Arl2bp Cd63 Ldhb Sumo3 Tubb4b Popdc2 Samm50 Ndufa10l1 Babam1
Cyb5a Taldo1 Tmem147 Hnrnpm G0s2 Zfand6 Rps19 Ppp4r3a Dhrs1 Inmt Mrps16 Klc1 Cx3cl1 Cxxc5 Rraga RGD1561181 Copz1 Flna Ehd1 Tmlhe Fbln5 Slc25a30 Acss2 Slc19a1 Septin4
Pkig Agxt2 Mdh1 Akr1a1 Fcf1 Pccb Eef1b2 Bri3 Ak3 Rab29 C1qbp Cisd1 Ankmy2 Mrpl28 Tmpo Rpl39 C13h1orf116 Asic3 Itm2c C13h1orf115 Ppp1r1a Acaa1b Nit1 Rpl12 Akr7a3
Slc37a4 Dis3l Rap1gap Thada Fst Coa5 Ap2m1 Cdc42 Cryz Rnasek Anpep Slc29a3 Tmem256 Septin9 Rpl21 Dapk1 Ivd Oplah S100a1 Pcolce Dram2 Agrn Mtarc2 Cisd3 Cxcl12
Rnpep Prss8 Prelid1 Haao Rtl8a Cope Cxcl16 Mif Glmp Ces1c Jade1 Pals1 Crym Ctdsp1 Fmo1 Atp5mc2 Gsta2 Tcp1 Rack1 Faap24 Atp5po Urod Tcea3 Rps15 Pts
Ndufb5 Hspa8 Calml4 Kank1 Clcnka Dst Zfp36l1 Ddc Fxyd2 Scn4a Stat3 Rpl10a Xpo7 Bkgd Palm2akap2 Tmem134 Use1 Mpp1 Rps3a Apoe Agpat1 Ndufa5 Sparc Ppp2ca Nudt16l1
Trnt1 C20h6orf136 Pecr Pole4 Baat Dpp4 Id3 Bend5 Thap3 Gnb1 Pttg1ip G6pc1 Adamts1 Trappc1 Adprs Nr1h4 Chmp5 Mtor Cyp2e1 Egln1 Psmd2 Tpm2 Smpd1 Slc17a5 Nme1
Numb Marcks Mbd3 Cox14 Clybl Esd Igfbp5 Mecom Papss1 Erp29 Pi4ka Rps6 Fn3k Arid2 Micos10 Tmed10 Ndufb7 Emc10 Cideb Anapc15 Pgam1 Park7 Ndufb10 Ephx2 Calm3
Lman2l Prodh2 Rpl29 Pklr Sostdc1 Tprg1l Alad Lamp1 Hrg Tnfsf12 Timm17a Akap17a Anapc5 Akr1b1 Nherf1 Hbs1l Gstp1 Ddx27 Tmed7 Manba Adnp Nr0b2 Espn Ndufs7 Nedd8
Snrnp27 Ddit4l Gars1 Ctsh Cmc1 Psmg1 Plin3 Fuom Bckdhb Tmem204 Banf1 Cryab Hspa5 Mrps24 Gss Gclm Abhd14a Rbpms2 Epcam Mrps5 Ndufaf8 Sf3b2 Slc6a18
